SA-1919918
Homo sapiens, Enrichr library LINCS L1000 Chem Pert Consensus Sigs

Set type: genes differentially expressed after treatment with a drug or compound
Resource: https://maayanlab.cloud/sigcom-lincs/#/Download

Up-regulated or higher (245):
ABAT, ACAT2, ACKR3, ACOT7, ADA2, ADGRG1, ADGRG2, AEBP1, AGR2, AHNAK, AKAP12, ALDH7A1, ANXA3, ANXA6, AOC1, ARGLU1, ARID1A, ATP5F1B, ATP8A1, BASP1, BCL11B, BID, BSG, C5AR1, CACNA2D2,
CALB1, CBX5, CCL5, CD1D, CD1E, CD320, CD36, CD3D, CD8A, CD93, CD99, CDCA4, CDH1, CDK4, CDKN2A, CFD, CHGB, CHN2, CNPY2, COL10A1, COL16A1, COL4A6, CPS1, CRISPLD2, CRYBG1,
CSGALNACT1, CST1, CST3, CUX2, CXCL10, CXCL11, CXCL12, CXCL3, CXCL9, CYP4F3, CYTIP, DAPK1, DAXX, DEFA5, DIO1, DKK2, DLK1, DNAJC12, DNTT, DPEP1, DPYSL3, EFHD2, EPB41L4B, EPHA3, EPHB2,
EPHX2, ERAP2, ERLIN2, ETS2, FABP1, FABP5, FAM20B, FBP1, FBXO21, FCN1, FERMT1, FGL2, FLNB, FOXE1, FOXF1, FRAT2, FYB1, FZD5, GAL, GALNT7, GAS1, GATA6, GCH1, GNAQ, GPX2,
GREB1, GREM1, GZMA, GZMK, HACD3, HEPH, HIRA, HLA-C, HLA-F, HLA-G, HMG20B, HMGN4, HNRNPA2B1, HNRNPR, HSD17B6, IFITM1, IGFBP5, IGSF1, IL11RA, IL32, INHBA, IRS2, ITK, KCNE4, KCNJ15,
KIT, KLF4, KRT18, KRT19, L1TD1, LAMP1, LASP1, LCK, LEF1, LGALS3BP, LIN28A, LIPG, LPCAT4, LRP2, LSR, LYZ, MAP7, MAPK1IP1L, MARCKSL1, MCOLN1, MMP12, MNDA, MPPED2, MSLN, MSMB,
MTMR11, MYBL1, MYO5C, NEFH, NELL2, NID2, NLGN4X, NPY1R, NQO2, NR2F6, NRCAM, OPN3, OS9, PALLD, PAN2, PARM1, PATJ, PBX3, PCMTD2, PCP4, PCSK1, PCSK5, PDE10A, PDE8B, PDIA3,
PDZK1, PGAM1, PIP4K2C, POLG2, PPBP, PSAP, PTEN, PTGER4, PTPRN2, QPCT, R3HDM2, RAB4A, RAD23B, RCBTB1, RCBTB2, REG1A, REG3A, RGS5, RIDA, RNF128, ROBO1, RPS4Y1, S100A10, S100P, SCD,
SERINC5, SERPINA1, SERPINB9, SFRP4, SHTN1, SIAH2, SINHCAF, SLC14A1, SLC16A1, SLC24A3, SLC2A3, SMC1A, SORD, SOX11, SPINT2, STC1, STIMATE, STXBP2, SVIL, SYT1, TAP1, TAPBP, TARP, TBX3, TCEA2,
TDRD3, TFF1, TFF3, TG, TGFBI, TJP2, TMEM176B, TMPO, TNFSF4, TSHR, TSPAN8, UBQLN2, UGT2B15, UGT2B17, VLDLR, WNT4, WT1, ZC3H13, ZNF185, ZNF589

Down-regulated or lower (246):
AAMDC, ABCC3, ABCG1, ACOT9, ACSL5, ADAM9, ADH1B, ADORA2B, AK1, AKR1B1, AKR1C1, AKR1C2, ALDH1A3, AMPD3, ANXA1, AQP1, AQP3, AQP4, AREG, ARHGEF12, ARNT2, ASPH, ATP1A2, ATP2B4, ATP5MG,
ATP8B1, AXL, B4GALT5, BBX, BIN1, BPIFA1, BTG3, C4BPA, CASP2, CAV2, CD59, CD82, CEMIP, CFAP298, CHI3L1, CIB1, CKAP4, CLDN10, CLEC2B, CLEC3B, CLNS1A, CLU, CNN3, CP, CPM,
CRIM1, CRYAB, CSF1, CSNK1E, CTBS, CX3CR1, CXCL14, CYP4B1, CYTL1, DDAH1, DEFB1, DHRS9, DIP2A, DKK1, DMBT1, DOCK4, ECM1, EDN1, EFHC2, EHD2, EMX2, ENAH, ENC1, ENDOD1, EPHX1,
EPS8, EREG, ETV5, FABP7, FEZ1, FOLR2, FOXJ1, FOXK2, GCNT3, GNAS, GPM6B, GPRC5B, GPSM2, GPX1, GRAMD2B, GRB7, HAMP, HDAC9, HEY1, HIGD1A, HOPX, HPGD, HRH1, HSD17B2, HTRA1,
HTRA2, IDH2, IER5, IFRD1, IFT25, IL1R1, IPO13, ISG20L2, JMJD6, KCTD5, KIF3B, KLF9, KLHDC2, KLHL2, KRT14, KRT15, KRT17, KRT5, LACTB2, LAPTM4B, LAPTM5, LIMCH1, LITAF, LMO2, LMO4,
LPAR1, LPL, LRIG1, LTF, LYPD1, LYPLA1, LYVE1, MAOB, MET, METTL17, MFAP3L, MGLL, MLF1, MMD, MMP7, MOXD1, MPC1, MSX1, MT1E, MT3, MXRA7, MYBPC1, MYL12A, MYO6, NARF,
NDRG2, NDUFV2, NFAT5, NME5, NNMT, NPRL2, NPTX2, NT5E, OSMR, PADI2, PALMD, PAPSS2, PCOLCE, PDLIM4, PDP1, PDPK1, PDZD2, PFKFB3, PFN2, PHYH, PIP, PLA2G4A, PLAAT3, PLAAT4, PLEKHB1,
PLIN2, PLIN3, PLTP, POLR2B, POLR2I, PPL, PPME1, PSMD13, PTPRZ1, RAB13, RAB14, RCAN2, RCN2, RDX, RELN, RGL1, RNASE1, RND3, RNF167, RNF24, RPA3, RPS6KA2, RUNX1, S100A2, S100A7,
S100A9, SCARA3, SCGB1A1, SCGB1D2, SCGB2A1, SCRG1, SCYL3, SEC14L1, SELENOW, SFTPA2, SFTPB, SFTPC, SKP1, SLC26A2, SLCO2B1, SLPI, SMARCD3, SNX3, SNX6, SPINK5, STAB1, STAT3, STK39, SYNM, TACSTD2,
TAGLN2, TCEAL9, TFPI2, TMC5, TMEM165, TMEM45A, TNFRSF12A, TNFSF10, TSPAN3, TUBA4A, TXNDC9, UGCG, UROD, VSIG4, WFDC2, WIF1, WSB1, ZCCHC24, ZIC1, ZNF160, ZNF395
